VU-0415533-1
Homo sapiens, Enrichr library LINCS L1000 Chem Pert Consensus Sigs

Set type: genes differentially expressed after treatment with a drug or compound
Resource: https://maayanlab.cloud/sigcom-lincs/#/Download

Up-regulated or higher (246):
ACAT1, ACD, ACTA2, ADO, AGR2, AHSP, AIMP2, ALDH1A3, ANK2, APOD, APOLD1, AQP1, ARG1, ARHGAP29, ARL4A, ASPN, ATG3, BAG2, BHLHE41, BIRC2, CALML5, CCL21, CCL4, CCL5, CD200,
CD8A, CD93, CDK8, CEACAM1, CEACAM5, CEACAM6, CHP2, CHRDL1, CHST12, CITED2, CLC, CLDN3, CLIC3, COL10A1, COL14A1, COL15A1, COL5A2, COL6A2, COL6A3, COMP, CPT1A, CRIM1, CRYAB, CST6, CST7,
CTSK, CXCL14, CXCL8, CYCS, CYP27B1, DACT1, DCN, DDIT4, DDX10, DEFA4, DLD, DUSP5, DUSP6, EFHD1, EIF1AY, EIF4EBP1, EPHA3, ERG, F2RL1, FA2H, FABP4, FAP, FKBP11, FLG, FNBP1,
FOSB, FOSL1, FRZB, FST, FSTL1, FXYD2, FXYD3, G0S2, GALNT12, GAS1, GJA1, GNAQ, GOLM1, GPM6B, GPR137B, GPX7, GREM1, GZMB, HEPH, HERC6, HMGA1, HOPX, HOXA10, HTATIP2, IDO1,
IFI27, IFI35, IFI44, IFI44L, IFI6, IFIT1, IFIT2, IFITM1, IGF2BP3, IGFBP5, IKZF1, INAVA, INHBA, INHBB, IRF7, ISG15, ISG20, ITPRID2, JAM3, JCHAIN, KCNJ16, KCNQ2, KDM5D, KLF4, KLF6,
KRT19, KRT23, LCN2, LDB2, LHFPL6, LIF, LMCD1, LMO2, LRRC15, LRRC17, LRRC32, LUM, LXN, MACROD1, MAPK1IP1L, METRN, MFAP4, MFAP5, MGLL, MGP, MICAL2, MMP11, MTHFD2, MX1, NEBL,
NFATC3, NKG7, NME3, NTRK2, OAS3, PCK2, PDE4A, PDE9A, PDGFRA, PDLIM2, PDLIM3, PDZK1IP1, PDZRN3, PHGDH, PHLDA1, PLAAT3, PLAGL1, PLGRKT, PNP, PODXL, POLD4, POSTN, PPARG, PROM1, PRR7,
PRSS3, PSAT1, PTGER3, PTGIS, PTPRD, QPCT, RAB11FIP1, RAI2, RCAN1, RGCC, RGS1, RHOF, RIPK2, RNF167, RPS4Y1, RRAS2, RRP12, RSAD2, RTN2, S100A12, S100P, SATB2, SCGB1D2, SCGB2A1, SCGB2A2,
SDHD, SERPINE2, SLC1A1, SLC38A1, SLC6A8, SNAI2, SP110, SPARC, SPINK1, SPRY2, SRGN, SST, STC2, STK10, SUV39H1, TAX1BP3, TCF4, TGIF1, THBS2, THY1, TIMM17B, TJP2, TMEM158, TMPRSS3, TNFAIP6,
TPSAB1, TPSB2, TRIM8, TSPAN13, TSPAN4, TUBB6, TWIST1, USP18, VCAN, VIM, VLDLR, VTCN1, WASHC4, WDR45, WIPF1, WNT5A, WWTR1, ZEB1, ZFPM2, ZIC1, ZNF423

Down-regulated or lower (244):
ABCC3, HSPA8, ABHD2, SULT1A1, COL4A6, NDRG1, CSRP1, VSIG4, SRSF1, GLUL, MAOA, FLI1, SPTBN1, NPIPB3, ARL6IP1, PTN, CALR, PPL, PHACTR1, LTA4H, NHERF1, WFDC2, FCGR2B, TPM4, KRT5,
DNM1L, PKM, CYBB, ENO2, COQ8A, KIF11, CLNS1A, CHP1, ERBB2, ZNF266, SERPINA3, BPIFA1, FBN2, KIF1B, CFI, PCYOX1, CEP55, RIPOR2, SERPINA5, TM9SF3, HMOX1, SCG2, UNC13B, CD14, ADGRE1,
TM6SF1, ME1, ANGPT1, MINDY1, RAB14, C1RL, HEATR1, BAG3, ABHD4, ATP6V0E2, ADH5, SERPINA1, ANKRD10, MYO1B, PAPOLA, SNTB1, NUSAP1, IGSF1, GAP43, COL4A5, SELENOP, MAPK13, CYP2A6, PLAC8, ESYT1,
CXADR, ODAM, AKR1B1, PAFAH1B1, PIN1, PLEKHB1, ECHDC2, DHFR, HAMP, AHSG, ANXA2, AFF1, CSF3R, SCD, HSPA6, GRK5, CD163, NPY, ITGB1, GABRE, CYFIP1, CHI3L1, ARHGAP26, ELL2, VWA5A,
CYB5A, SERPINB3, C3, CDC42SE1, PUF60, FCGBP, FMO3, AUTS2, TNFSF10, CD4, CDK6, KRT6A, PGD, NRXN3, SELL, SLC27A5, TENT5A, SQSTM1, DRC9, CTSB, ADORA2B, RNASE1, ERGIC3, HIPK3, SLPI,
SRC, FGG, GBP2, AKR1C2, IFRD2, GASK1B, ITIH2, P4HA2, CPD, CTNNA1, CES1, CTNNB1, TLR4, APOA2, HSPA1A, FCER1A, EPHX1, AOPEP, SLCO2B1, TKT, FLOT1, COG7, CDH2, GCLC, SUOX,
RXRA, HPGD, TMOD3, DSG3, HSPH1, PPT1, DIRAS3, EHBP1, EPS8, CNPY3, PI3, NQO1, DHCR24, NKX2-1, DPYD, MAOB, DHRS2, KRT13, YTHDF1, AKR1D1, USP48, ALDH3A2, EFNB2, GPER1, LILRA2,
CENPE, SMAD5, CST3, RAB13, HP, MEGF9, GPX3, NDFIP1, FMO5, RBM39, NPC2, PTBP1, F13A1, FLRT3, TGFBI, NRCAM, TNFRSF1A, PON3, PIK3R1, KHDRBS3, NRGN, MFNG, CLEC5A, PAK1, CNTNAP2,
LYN, HS3ST1, TENM1, APLP2, F3, CREBL2, AAMDC, MS4A6A, CCNB1IP1, CPPED1, CAST, SUMO4, FN1, LMO3, APOC1, NDRG3, HLA-DQA1, PLD3, PRKCA, INSIG1, PITX1, DLG5, DNAJB1, IL6R, TCEAL2,
AGPS, CTSZ, AHCY, SLC46A3, WDR7, RPN2, ALDH3A1, AP1S2, RUBCNL, KRT15, TGFBR2, DRAM1, CHMP4A, CYP1A2, MBOAT7, DNALI1, TMBIM1, PRDX1, FUCA1
